# H9-Hesc Idh1-R132H Shrna Knockdown GSE94853 1

Organism: Homo sapiens
Source: Enrichr library RNAseq Automatic GEO Signatures Human
Set type: genes differentially expressed between conditions of a GEO RNA-seq study

Up-regulated or higher (250):
ABCB4, ABLIM2, ACOT2, ACP3, ADAMTS18, ADAMTS5, ADGRA1, ADGRB1, ADRB2, AKAP7, AKR1C1, AKR1C2, AKR1C3, AKR1E2, AMIGO1, ANK1, ANO1, ANXA2R, APH1B, ARHGEF28, ARID3C, ARSL, ASB2, B3GALT4, BAMBI,
BCL11A, BEX4, BMPR1A, BTBD3, C1QL4, C1RL, CAPS, CCDC152, CD27, CDH3, CDK2AP1, CFI, CHADL, CHN2, CITED1, CLMN, CMKLR2, CNMD, COCH, COL10A1, COL28A1, CPNE5, CPVL, CSRP1, CTD-2537I9.19,
CTLA4, CYP26B1, CYP27C1, DDIT4L, DNAJC22, DOC2B, DRC4, DSCAM, DTX1, DYNC1I1, ECEL1, ECHDC2, EDARADD, EFS, EMC10, ENOSF1, ENTPD2, ERBB3, ETV1, ETV5, EYA2, FAM181B, FAM222A, FBXW4, FGF19,
FNDC1, FOXP2, GAD2, GALNT6, GCHFR, GHR, GLDN, GNG7, GPNMB, GPR85, GPX7, GRIK5, GRIN2D, GRIP2, GSDMD, GSG1L, GSX1, H2AC20, H2BC9, H4C11, HDC, HHEX, HOXB2, HOXB3, HPGD,
HSD17B11, HTR2A, HUNK, HVCN1, IAPP, ID4, IGSF1, IGSF9, INHBA, IRX3, IRX5, IRX6, ISLR2, JAK3, KCNJ5, KCNJ5-AS1, KCP, KIAA1217, KLHL14, KLRC4-KLRK1, KRT18, KRTAP21-1, LAMP5, LEMD1, LGR6,
LINC03040, LMO1, LPAR2, LRAT, MAGEL2, MANSC1, MC4R, MCF2L, MEIS1, MEIS2, MIA, MIMS2, MIR9-1HG, MMP11, MMP16, MT1E, MT2A, NDP, NECAB1, NFATC2, NHLH2, NINL, NIPSNAP3B, NPR2, NR4A3,
NTS, NUDT10, NXPH1, ONECUT3, OPRD1, OR7E101P, PAQR7, PAX2, PAX3, PCDH20, PCP4, PCSK1, PCSK1N, PDE5A, PDE6B, PDGFA, PGF, PGM5, PHF11, PHF19, PHYHD1, PMEPA1, PNOC, POU6F2, PPP1R14A,
PRDM1, PRDM12, PRDM16, PRKD1, PRPH, PRR15, PRSS33, PTHLH, PXMP4, QRFPR, RETREG1, RNASE6, RNLS, RP11-1012A1.7, RPH3A, RUNX2, SALL3, SAPCD2, SAT1, SERPINI1, SERTAD4BP, SH2D4A, SH3TC2, SHC4, SHROOM2,
SLC10A4, SLC18B1, SLC32A1, SLC35G1, SLC38A3, SLC5A7, SLITRK1, SLITRK2, SLITRK6, SNX20, SOX8, SPOCK2, SPOCK3, SPON1, SSX4, SSX4B, SSXP10, ST8SIA5, STK32B, STRA6, SYNPO2, TAFA5, TCF24, TH, TICAM2,
TLE6, TM4SF1, TMEM108, TMEM144, TMEM35A, TNFRSF11B, TNFRSF14, TOX2, TPD52, TRIM59, TRMT9B, TSC22D1, TSN, TTC23L, UBL4A, VAX1, VRK2, VWCE, WNT10B, XCL1, XKR5, XKR8, ZBED1, ZNF33B, ZNF785

Down-regulated or lower (250):
ABHD15, ACTA2, ADGRL2, ADIPOR1, ALDH1B1, ANGPTL4, ANKRD33B, ANKRD40, ANXA1, APLN, APOA1, APOL1, APRT, ARHGAP26, ARHGAP6, ASNS, ATCAY, ATF3, ATG9B, BAG3, BAIAP2, BATF3, BCAR1, BCAT2, BMPR1B,
BNC2, BTBD19, C2CD2, CACNA1B, CACNA1H, CAMK2A, CARD10, CASP1, CASTOR1, CBS, CCL5, CDC42EP1, CENPBD1P, CEP112, CEP15, CFAP263, CHAC1, CLEC16A, COL11A1, COL27A1, COLGALT1, COPZ2, COXFA4L2, CPB1, CRYBB2,
CSF1, CTD-2550O8.5, DDIT3, DIO3, DISC1, DPPA4, DUSP22, DUSP3, EIF2S3, EMID1, ENOX2, EPB41L1, FAM89A, FAM91A3P, FBH1, FBXO41, FGFR3, FHL3, FILIP1, FILIP1L, FLNB, FLVCR2, FMO4, FOXO1, FRMD4A,
FUCA2, GADD45B, GCAT, GCH1, GLI1, GP6, GPC4, GRAMD1C, GRIA1, HBEGF, HCN2, HIVEP2, HMOX1, HS1BP3, HS6ST2, HSPA9, ICAM1, IGFBP5, IKBKE, IL17RA, INHBE, ISL2, ITGA5, JPH2, KCNU1,
KCTD3, KEL, KIAA0513, KIAA0930, KIF17, KIF1C, KLHL29, LARGE1, LBH, LGMN, LITAF, LOC102724560, LPCAT4, LRRC8A, LRRK1, LST1, MAFK, MAGEB6, MAOA, MAP1LC3B, MAP1LC3B2, MAP7D3, MAPK12, MAPKAP1, MAPKAPK3,
MARS1, MDGA1, MGAT4B, MGAT5, MOCS2, MORC2, MYH9, MYLK, NANOS1, NEIL2, NHSL2, NKX2-5, NKX3-2, NOMO1, NPL, NPM2, NT5DC3, OLFML2B, OTULINL, P3H2, PABPC1, PAK1, PALLD, PALM2AKAP2, PAPPA2,
PCDHB7, PGAP4, PIEZO1, PIEZO2, PIR, PITPNM3, PITRM1, PKNOX2, PLA2G4A, PLAC1, PLAU, PLCB2, PLEKHA6, PLXND1, PPARGC1B, PRAM1, PRICKLE1, PRKAG2, PRKCA, PRKCE, PRR5L, PSMD5, PTN, PTPN3, PVR,
PXYLP1, RAB29, RAPGEF1, RBP7, RBPMS, RCAN1, REXO2, RGS19, RND3, RP11-403I13.4, RP11-411B6.6, RP11-495P10.10, RP11-52B19.10, RPL23AP49, RRAS, RRAS2, RSRC1, RYR2, S1PR3, SBDSP1, SELENOV, SERTM2, SESN2, SETD3, SH3BP5,
SHB, SHISA8, SHROOM3, SLC1A5, SLC25A20, SLC35D2, SLC3A2, SLC7A2, SLC7A5, SLIT2, SMAP2, SMCO4, SP140L, SPATA31H1, SPOCK1, SPTLC3, SRXN1, STC2, STRIP2, STXBP6, SULT4A1, SVEP1, TAC1, TAGLN, TEAD4,
TENM4, TGM1, THBS1, TNXB, TP73, TRAF3, TRIM25, TRIM62, TRMT1, TUFT1, TXNRD2, TYRO3, UBASH3B, UNC13A, UXS1, VCL, WARS1, WLS, XPO6, YARS1, YBX2, ZCWPW1, ZNF239, ZNF511-PRAP1, ZP3RP

Study: GSE94853
